Set: thalidomide-5990
Species: Homo sapiens
Database: Harmonizome dataset CMAP Signatures of Differentially Expressed Genes for Small Molecules
Set type: small molecule perturbation
Association: gene-small molecule associations by differential expression of gene following small molecule perturbation
Measurement: gene expression by microarray

Increased expression (100):
- LILRA5 (leukocyte immunoglobulin like receptor A5)
- LTBP4 (latent transforming growth factor beta binding protein 4)
- MAP2K5 (mitogen-activated protein kinase kinase 5)
- HPCAL4 (hippocalcin like 4)
- CACNA1H (calcium voltage-gated channel subunit alpha1 H)
- ATOSB (atos homolog B)
- CD79B (CD79b molecule)
- DNAJB5 (DnaJ heat shock protein family (Hsp40) member B5)
- LOC644450
- PCDHB12 (protocadherin beta 12)
- TBC1D2 (TBC1 domain family member 2)
- PTAFR (platelet activating factor receptor)
- AHI1 (Abelson helper integration site 1)
- DCN (decorin)
- DRICH1 (aspartate rich 1)
- ATP6V0A2 (ATPase H+ transporting V0 subunit a2)
- NTRK1 (neurotrophic receptor tyrosine kinase 1)
- SECTM1 (secreted and transmembrane 1)
- ERG28 (ergosterol biosynthesis 28 homolog)
- ZDHHC8BP (ZDHHC8B, pseudogene)
- GPR135 (G protein-coupled receptor 135)
- TPMT (thiopurine S-methyltransferase)
- TRIM21 (tripartite motif containing 21)
- CARD14 (caspase recruitment domain family member 14)
- FRMD8 (FERM domain containing 8)
- PML (PML nuclear body scaffold)
- PMCHL1 (pro-melanin concentrating hormone like 1 (pseudogene))
- CCL13 (C-C motif chemokine ligand 13)
- MXD4 (MAX dimerization protein 4)
- F2RL2 (coagulation factor II thrombin receptor like 2)
- MOS (MOS proto-oncogene, serine/threonine kinase)
- SUGP1 (SURP and G-patch domain containing 1)
- SLC66A1 (solute carrier family 66 member 1)
- RAC2 (Rac family small GTPase 2)
- MPP3 (MAGUK p55 scaffold protein 3)
- SEMA3F (semaphorin 3F)
- RGCC (regulator of cell cycle)
- MTMR7 (myotubularin related protein 7)
- NUDCD3 (NudC domain containing 3)
- PTPN11 (protein tyrosine phosphatase non-receptor type 11)
- GNG7 (G protein subunit gamma 7)
- MMP3 (matrix metallopeptidase 3)
- ING4 (inhibitor of growth family member 4)
- XAB2 (XPA binding protein 2)
- NPHS2 (NPHS2 stomatin family member, podocin)
- ORM1 (orosomucoid 1)
- CYP3A5 (cytochrome P450 family 3 subfamily A member 5)
- TJAP1 (tight junction associated protein 1)
- PTGDS (prostaglandin D2 synthase)
- LOC79999
- APLP2 (amyloid beta precursor like protein 2)
- SP100 (SP100 nuclear body protein)
- SFTPB (surfactant protein B)
- VNN1 (vanin 1)
- ETNK2 (ethanolamine kinase 2)
- RB1 (RB transcriptional corepressor 1)
- SNN (stannin)
- ZNF76 (zinc finger protein 76)
- PAX2 (paired box 2)
- LAMC2 (laminin subunit gamma 2)
- EXOSC2 (exosome component 2)
- MYCL (MYCL proto-oncogene, bHLH transcription factor)
- JAM3 (junctional adhesion molecule 3)
- CACNG1 (calcium voltage-gated channel auxiliary subunit gamma 1)
- TSPAN32 (tetraspanin 32)
- PCDHB13 (protocadherin beta 13)
- CEACAM6 (CEA cell adhesion molecule 6)
- PDLIM3 (PDZ and LIM domain 3)
- ARSD (arylsulfatase D)
- B9D1 (B9 domain containing 1)
- AK1 (adenylate kinase 1)
- MYL4 (myosin light chain 4)
- HCN4 (hyperpolarization activated cyclic nucleotide gated potassium channel 4)
- RNF122 (ring finger protein 122)
- DNAAF11 (dynein axonemal assembly factor 11)
- MYLK (myosin light chain kinase)
- BLTP3B (bridge-like lipid transfer protein family member 3B)
- DSC2 (desmocollin 2)
- PRR5 (proline rich 5)
- USB1 (U6 snRNA biogenesis phosphodiesterase 1)
- NALF1 (NALCN channel auxiliary factor 1)
- OGA (O-GlcNAcase)
- KCNN1 (potassium calcium-activated channel subfamily N member 1)
- SBF1 (SET binding factor 1)
- RAB40C (RAB40C, member RAS oncogene family)
- STAB2 (stabilin 2)
- TUBA4B (tubulin alpha 4b)
- CDC42 (cell division cycle 42)
- DPF1 (double PHD fingers 1)
- DEPDC5 (DEP domain containing 5, GATOR1 subcomplex subunit)
- DLC1 (DLC1 Rho GTPase activating protein)
- MAPK7 (mitogen-activated protein kinase 7)
- SOHLH2 (spermatogenesis and oogenesis specific basic helix-loop-helix 2)
- A2M (alpha-2-macroglobulin)
- MTMR3 (myotubularin related protein 3)
- BMP1 (bone morphogenetic protein 1)
- TEDAR (terminal epidermal differentiation associated RNA)
- GAB1 (GRB2 associated binding protein 1)
- RASGRP2 (RAS guanyl releasing protein 2)
- ERBB4 (erb-b2 receptor tyrosine kinase 4)

Decreased expression (99):
- ABCC4 (ATP binding cassette subfamily C member 4 (PEL blood group))
- ADGRG2 (adhesion G protein-coupled receptor G2)
- ARHGDIB (Rho GDP dissociation inhibitor beta)
- ASPHD1 (aspartate beta-hydroxylase domain containing 1)
- ATP7B (ATPase copper transporting beta)
- ATP8B1 (ATPase phospholipid transporting 8B1)
- BCL11B (BCL11 transcription factor B)
- C5 (complement C5)
- CALCOCO1 (calcium binding and coiled-coil domain 1)
- CCZ1B (CCZ1B vacuolar protein trafficking and biogenesis associated)
- CHML (CHM like Rab escort protein)
- CHST8 (carbohydrate sulfotransferase 8)
- CLDN15 (claudin 15)
- CRIP1 (cysteine rich protein 1)
- CUL9 (cullin 9)
- DNAJB2 (DnaJ heat shock protein family (Hsp40) member B2)
- DNAJC17 (DnaJ heat shock protein family (Hsp40) member C17)
- DNMT3A (DNA methyltransferase 3 alpha)
- EFHD2 (EF-hand domain family member D2)
- EFNA3 (ephrin A3)
- ERCC4 (ERCC excision repair 4, endonuclease catalytic subunit)
- ERN2 (endoplasmic reticulum to nucleus signaling 2)
- FAM169A (family with sequence similarity 169 member A)
- FGD6 (FYVE, RhoGEF and PH domain containing 6)
- FLCN (folliculin)
- FLRT3 (fibronectin leucine rich transmembrane protein 3)
- GABRA2 (gamma-aminobutyric acid type A receptor subunit alpha2)
- GLI3 (GLI family zinc finger 3)
- GMEB1 (glucocorticoid modulatory element binding protein 1)
- GMPR (guanosine monophosphate reductase)
- GPALPP1 (GPALPP motifs containing 1)
- GTF2A1 (general transcription factor IIA subunit 1)
- H4C4 (H4 clustered histone 4)
- HERC6 (HECT and RLD domain containing E3 ubiquitin protein ligase family member 6)
- HYI (hydroxypyruvate isomerase (putative))
- IFI6 (interferon alpha inducible protein 6)
- IFIT5 (interferon induced protein with tetratricopeptide repeats 5)
- IKZF5 (IKAROS family zinc finger 5)
- IL17RA (interleukin 17 receptor A)
- INCENP (inner centromere protein)
- IQSEC2 (IQ motif and Sec7 domain ArfGEF 2)
- IRF9 (interferon regulatory factor 9)
- IRX4 (iroquois homeobox 4)
- KANSL1L (KAT8 regulatory NSL complex subunit 1 like)
- KLF3 (KLF transcription factor 3)
- KLF7 (KLF transcription factor 7)
- LOC202181
- LRP5L (LDL receptor related protein 5 like (pseudogene))
- LRRC20 (leucine rich repeat containing 20)
- MAN2C1 (mannosidase alpha class 2C member 1)
- MAP1S (microtubule associated protein 1S)
- MAP3K6 (mitogen-activated protein kinase kinase kinase 6)
- MAST3 (microtubule associated serine/threonine kinase 3)
- METTL2B (methyltransferase 2B, tRNA N3-cytidine)
- MFAP2 (microfibril associated protein 2)
- MUL1 (mitochondrial E3 ubiquitin protein ligase 1)
- NCS1 (neuronal calcium sensor 1)
- NMRK1 (nicotinamide riboside kinase 1)
- PDE8B (phosphodiesterase 8B)
- PHC1 (polyhomeotic homolog 1)
- PITX2 (paired like homeodomain 2)
- POLR3D (RNA polymerase III subunit D)
- PPFIA3 (PPFI scaffold protein A3)
- PRODH (proline dehydrogenase 1)
- PROS1 (protein S)
- RCAN3 (regulator of calcineurin 3)
- RNF31 (ring finger protein 31)
- RPGR (retinitis pigmentosa GTPase regulator)
- SAMD9 (sterile alpha motif domain containing 9)
- SCN1B (sodium voltage-gated channel beta subunit 1)
- SLC16A10 (solute carrier family 16 member 10)
- SLC20A2 (solute carrier family 20 member 2)
- SLC25A21 (solute carrier family 25 member 21)
- SLC25A23 (solute carrier family 25 member 23)
- SLC37A1 (solute carrier family 37 member 1)
- SLC66A2 (solute carrier family 66 member 2)
- SOWAHC (sosondowah ankyrin repeat domain family member C)
- SP1 (Sp1 transcription factor)
- STEEP1 (STING1 ER exit protein 1)
- SUSD4 (sushi domain containing 4)
- TDRD1 (tudor domain containing 1)
- TFAP4 (transcription factor AP-4)
- THBS3 (thrombospondin 3)
- TLN1 (talin 1)
- TMEM121 (transmembrane protein 121)
- TMEM212 (transmembrane protein 212)
- TRAF5 (TNF receptor associated factor 5)
- TRIM52 (tripartite motif containing 52)
- ULBP2 (UL16 binding protein 2)
- UNC119 (unc-119 lipid binding chaperone)
- WFDC2 (WAP four-disulfide core domain 2)
- ZBED1 (zinc finger BED-type containing 1)
- ZBTB39 (zinc finger and BTB domain containing 39)
- ZFP37 (ZFP37 zinc finger protein)
- ZNF136 (zinc finger protein 136)
- ZNF480 (zinc finger protein 480)
- ZNF571 (zinc finger protein 571)
- ZNF668 (zinc finger protein 668)
- ZNF813 (zinc finger protein 813)
